# MCF7 AZACITIDINE 10NM 24H

Organism: Homo sapiens
Source: Enrichr library Sciplex Drug Perturbation Signatures 2025
Set type: genes differentially expressed after treatment with a drug or compound
Resource: https://jaspar.elixir.no/

Up-regulated or higher (499):
CFDP1, VCP, DLG5, TNRC18, EIF4G3, MSRA, GPHRA, ANKRD50, QSER1, LDLR, ARL6IP1, BASP1, PXDN, PGR, RNF138, SUFU, EDF1, ZCCHC7, DSCAM, ASAP1, ANXA2, RPS11, AP4E1, MLPH, SIK3,
SLF2, GPR137, TMEM184C, SLC25A16, RFWD3, ZNF730, MVD, MYO5C, TRIM28, LARGE1, TUBD1, ASF1B, ZNF367, SMC1A, BTRC, TLN2, SPINT1, SPIRE1, STK38L, UBP1, RNF10, PKN2, PPCDC, HS3ST3A1, CNPY2,
DENND1A, FAM13B, LPP, NAA25, RBM6, CFLAR, ERBB4, MARCHF6, ITFG2, CHD8, PKM, MON2, SPIDR, NCOR2, GLRA3, SLC37A1, INO80D, BRIP1, DUSP16, TBC1D12, CDT1, CXXC5, LUC7L3, MDK, ZC2HC1A,
WDR20, ATP13A3, RHPN2, CIZ1, NECAB1, WDR43, CSE1L, YWHAG, RSL24D1, PNPLA8, BMPR2, AMBRA1, RPL31, SIPA1L3, LITAF, CFAP44, DEPDC5, NUP160, ITM2C, ATP8B1, MEIS1, CLPX, NINL, CBR4, KLF3,
SSH2, RIC1, TANC2, MRPS18A, ABL2, AFTPH, LGALS3, SLC25A17, THADA, CLDN3, WAC, EEFSEC, DNAJB14, FAF2, COX7C, ATXN7L1, PRKD2, CREBBP, ADCY9, TFDP2, WWP2, ULK1, TRIM37, MYO1E, MYL6,
RNF216, ANKRD26, HIF1A, RAB1A, TMEM131, IFITM3, RDX, COG4, RPRD2, FLNA, BUD23, PLEC, RILPL1, B2M, SIL1, XRRA1, RABGAP1, SLC71A2, GGA3, GREB1L, SPATS2, THOC7, NTN1, SHISA9, RSL1D1,
RPS21, TP53, THRB, CLSTN1, RAD51C, HIVEP3, GPRC5A, VIRMA, RPS27, ARSG, TET3, SFMBT2, RANBP9, GAA, PRKCE, PUM1, ADNP, DECR1, TMEM120B, DLGAP3, TFF1, ABR, VMP1, DCAF5, UNK,
CPSF3, PTMA, GRIK5, QRICH1, RPRD1B, IGFBP4, CELF1, PARN, DCTPP1, RNF149, TENT2, CCDC138, RPL37A, ABHD18, NPEPPS, HECTD4, RPS10, TMEM132A, ZNF516, ZNF280D, KANSL1, TMEM168, STX8, TIAM1, B4GALT1,
CLASP2, IFI27, NUMA1, TMED9, GTF2F2, ATAD2B, TBK1, RBM3, ESR1, PRDX4, KPNA4, JUND, THBS1, PPP1R13L, XKR6, CSNK1A1, MRPS5, NAV1, CA2, UBE2B, LAMP2, SND1, ABCA5, PTPN1, PROC,
EVL, MCCC2, TAOK1, SCD, ADAMTS19, SDF4, SLC6A14, PPM1E, CTNNA3, ZNF609, RHEB, DNM2, VPS72, USP48, XRCC5, CRK, RGS6, KRT19, PLPP3, TCEA1, STAMBP, RPL26, TBC1D5, HSPD1, NF1,
MBTPS1, MGP, TASOR2, CD9, TBC1D30, UFC1, NCAPD2, NLN, RRP1B, EXOC5, KIF2C, DHCR7, SHTN1, PARP6, SEC23B, ALG3, TLK2, ATP2A3, PPHLN1, SERINC5, SNX14, UBE2R2, ZNF440, NOTCH3, SEC16A,
PSMA3, PPM1D, CNOT10, SNX4, GRHL2, EP300, WDR82, TSPAN4, WAPL, PRKCH, SARS2, PTPN11, ZHX3, PSMA7, PSEN1, RPLP1, KAT6B, GAPDH, MGST1, TPM4, BFAR, PSMD6, YWHAZ, CYP1B1, BAZ2B,
AGAP3, ABL1, ENO1, NPC1, MIDEAS, BCAS3, TGFBR1, ZMYND8, WWTR1, AAK1, ADGRV1, MVB12B, MRTO4, DROSHA, KDM2A, RMND1, HLCS, MTHFD1, ISG15, MAPKAP1, ARPP19, SRFBP1, SETX, TXNIP, SLC25A25,
ZNFX1, RPS19, RNF115, IFI6, ABCF2, ZFAND3, HECTD1, PACS2, MYO10, ZSWIM5, FAF1, FOXN3, SUGP2, MREG, RPS5, HNRNPD, ANKMY1, SRSF4, LUC7L, GGNBP2, ANKRD27, TEX14, COX20, RNASE3, ABI2,
HYCC2, BPTF, SYNPO2, HSP90AA1, SS18L1, HARS1, MTR, NBPF15, NFAT5, ANKRD52, ZBTB35, SEZ6L2, AFF1, LOC112694756, CMIP, FXYD3, NCAM2, PHF20, DESI2, DPYD, ETF1, RPS15, NDUFB9, FBXW11, RAPH1,
EIF3I, PTPRE, ZNF804B, VKORC1, POLE, ZFHX3, RPL37, KARS1, HM13, TAOK3, STAU1, PHGDH, APPBP2, ERCC1, LMX1B, UBC, RPS3, HNRNPL, DDX24, DIP2B, NPRL3, FDPS, PSME4, HSP90AB1, ATP5MC2,
IGF1R, GRB2, GOT2, COX5A, MYO9A, SYNGAP1, GSE1, MOCOS, PPIG, KIF2A, NOLC1, GPBP1L1, TUG1, MB21D2, CPA6, PSMG2, MORF4L2, ABCB7, HNRNPM, WASF2, ATRX, RAB2A, SETD2, PRDX2, ABTB2,
DAGLB, GNGT1, ELP4, PPIL2, DNAJB6, UVRAG, ATXN3, NEDD8, MKLN1, RANBP17, NCOA3, KMT5B, EEIG1, PLEKHA1, ZC3H3, CLDN4, ACBD6, FNBP4, PACS1, CSDE1, KNL1, SLC25A10, ATXN7, MARVELD2, ABCC5,
MRPS23, CEP95, RPL30, ELP2, RPS6KB1, ZKSCAN1, LGALS3BP, FUCA2, CLU, ACOT8, NEK7, REEP5, AHI1, CAMKMT, IDE, SMYD4, BABAM2, CUTA, COX6C, ZNF292, TRPM7, AFAP1, PGRMC2, MACROD2, SUCO,
HLA-B, RPS28, SLC9A8, SLC25A21, ALG13, SUPT3H, HLA-E, NEBL, JMJD1C, RAB10, ATG10, KSR1, CALM2, CDYL, POLR2A, ADISSP, SLC39A11, BCAS1, RANBP2, MAP3K21, EEF1A2, WDR59, SPRED2, LRIF1

Down-regulated or lower (499):
GON4L, LRP1B, LIMS1, GLRX3, ANKLE2, ATP11A, RUSF1, HIVEP2, LCORL, DNASE1L1, GPHN, GLE1, OGA, PLXNA4, EPC1, ZNF83, PBX1, SHANK2, COL4A5, MAPK6, RPS2, LYPD6B, H2AJ, YWHAB, DCAF6,
ZNF451, GCN1, NSD3, IDH2, PIGN, MAVS, UBR3, SYT1, USP7, CCSER1, GOLGA4, RPLP0, ANKIB1, ZNF106, MEGF9, NRP1, EIF5B, ALCAM, IMMP2L, RRM2B, MYADM, TMEM164, PLCB4, HPRT1, CEP350,
PARD3, CAV1, PLIN3, SOX4, YAP1, ITPRID2, LURAP1L, GOLGB1, STAT5B, R3HDM1, PAPOLA, ZFP36L1, CNKSR3, LGR4, DGKH, MALRD1, ATM, RPL6, SMIM14, ATP6V0A2, NBEA, ARHGAP10, RPL23A, CBL, CSTB,
MED13L, MROH1, EIF6, SRGAP2B, CTBP2, AKAP9, CYP20A1, MAN1A2, DDX46, WDHD1, MCM9, MAP4K3, TRIP11, TOP2A, DPP7, TMBIM6, PRR11, JARID2, PHF12, PARD6B, LYPD6, NT5C3A, TKT, PPM1H, GFRA1,
PRLR, CYB561, POC1B, PIP4K2A, TBC1D9, KYNU, THOC2, SYNE2, ANKRD11, FNDC3B, TOM1L2, SPTLC2, TENM3, MRTFA, AGO3, DHTKD1, FUT8, CYRIB, ATRN, PDXK, RRBP1, ARID3A, ELOVL6, ZNF33A, CHCHD3,
HMGN1, SMARCC1, PAPSS2, TTL, AHNAK, DST, RABL6, MYBL2, ASH1L, HMGXB3, RAP1A, MLLT3, UBR5, COPB1, TPX2, RPN2, HIPK1, TRRAP, RASSF8, DLC1, PIAS1, NFIB, ATXN1, RESF1, GMPS,
SLC7A5, ZNF652, TBCA, MYOF, TCF7L2, IGFBP5, H2AZ2, FARP1, ANKS1B, TMEM59, GALNT2, KTN1, NUMB, AP2M1, NUDC, TRAPPC9, FRMD5, DCTN2, EPCAM, KRT18, AGAP1, VANGL1, CDK13, TRPS1, RNF213,
CBX5, AAGAB, BTBD9, CCDC92, MBD4, CHD1L, BACE1, MUC5B, NUP155, CDR2, H3-3B, VAV3, SKIL, CDV3, MIS18BP1, ZC3H14, ECHDC2, GIGYF2, SLC4A7, NR6A1, ZNF148, ARPC4-TTLL3, PRSS23, CELSR1, SOS1,
CLSTN2, ACTN4, CHN1, ZC3H13, TIAL1, LNPEP, KPNA2, AVL9, MNAT1, BTBD7, RNGTT, NR2F2, YBX1, MYBL1, DSPP, SPTSSB, UBE2K, ZNF638, DENND4C, FAM174B, TMEM65, DEK, VAPB, ATP9A, ASCC3,
TPT1, HNRNPA1, DNA2, RNPS1, SLC25A43, TAC4, PLOD2, ARL15, AMZ1, RB1CC1, SLC9A7, SYTL2, LRPAP1, CHD7, GGA2, S100A10, FBP1, TNK2, ZFP36L2, APLP2, CACNG4, DNAJC22, RPL3, PRC1, POTEF,
ZBTB7A, TRIM33, TOP2B, EMP2, INSR, HS6ST3, FREM2, PRPSAP1, PDS5A, LDLRAD4, INPP4B, FOXP1, SYCP2, SEMA3C, CADM1, VPS8, CDC42BPA, GALK2, EIF2AK1, PLXDC2, GPBP1, SNX24, S100A11, PTPRG, WNK1,
CD24, URB1, CD44, GNPDA1, TGOLN2, SLC9A1, IWS1, ARPC2, HP1BP3, IBTK, RUFY1, GATA3, LDHA, EEF1D, ANK3, EPB41L2, TLE1, PERP, SUSD6, PRRC2B, GOLIM4, SBF2, CCND1, USPL1, RPL28,
SMYD3, RAB22A, HACD3, MZT2B, UBQLN1, SVIL, TET2, SMIM44, CEP83, FLOT1, LGALS12, VPS51, PREX1, CHD3, CTDSP2, TTLL10, DIP2A, PMEPA1, ARL3, CDCA4, FAM120A, DCAF7, ARID5B, GTF3C1, RPL15,
SLAIN2, MAP3K20, CDC50A, ESYT1, LARP1B, LCOR, RBM25, MLLT10, LPCAT1, AREG, PCED1B, REST, GTF2F1, VPS28, PEAK1, PTPRK, LRP10, JAK1, SUPT20H, USP9X, MYDGF, ARFGEF1, PBX3, WIPF1, WDR26,
RPS24, KMT2C, ARID1B, TMEM131L, MUC16, BRWD1, SLMAP, PRICKLE2, EXOC1, PABPC1, ITGB1, SEPTIN11, TRIP12, KDELR2, PTK2, GABPB2, DHCR24, LMBR1, CCNI, GULP1, LLGL2, PKMYT1, ANKRD17, HDLBP, UBE2M,
ARTN, RNF24, RTF1, TEAD1, GPC6, MIPEP, VTI1A, PRUNE1, SSR3, WWOX, RNF103-CHMP3, SPPL3, DYNC1H1, LRIG1, RAPGEF1, RAB31, RASA2, AGFG1, MAST4, NBAS, GNAS, SERPINA2, CA12, GLCCI1, ADGRG6,
NBEAL1, NRG3, PLXNA3, AUTS2, DIAPH1, RARS1, SRGAP1, CANX, CD58, OXR1, EPS15L1, HECW2, EPHA4, RASAL2, SRPK2, RPL35A, TMEM184A, TTC17, ZNF217, FGF13, ZC3H7A, UCP2, RPS14, DOCK1, SLC6A4,
RPL34, RPS8, MSH2, TPR, HNRNPUL1, SLC39A6, AP2B1, RACK1, AGO2, MAML3, RUNX1, PIK3R1, CCDC6, SMAD3, BAZ1A, EEF2, AGR2, MPP2, MARK3, NRIP1, DCP2, WASHC5, KIAA1671, NRCAM, GSR,
TTC6, STAT3, POM121C, MIB1, SLC38A1, RBL2, APBB2, HIP1, BCL2, FBXO34, AP3M1, LRRC58, VKORC1L1, FOXO3, NAALADL2, PATJ, GATAD2A, TMEM165, TBL1XR1, SIPA1L1, SULF2, CDIN1, OSBPL9, POLDIP3, DCDC2,
MAP3K9, GFPT1, SACK1B, NUP153, ARHGAP5, KDM5B, FOXA1, SLC7A2, RPS17, MYO6, HNRNPU, HERC1, DPEP2, EEIG2, TNPO3, HDGFL3, TTC3, CBFA2T3, SOS2, USP4, BICDL1, ARHGAP35, RAI1, LCLAT1
